# LJP007 HA1E 24H-GSK-1059615-0.04

Organism: Homo sapiens
Source: Enrichr library LINCS L1000 Chem Pert
Set type: genes differentially expressed after treatment with a drug or compound
Resource: https://clue.io/

Up-regulated or higher (58):
- ABCA1 (ATP binding cassette subfamily A member 1)
- ADCY9 (adenylate cyclase 9)
- ALDH1A2 (aldehyde dehydrogenase 1 family member A2)
- ASPN (asporin)
- ATP8A1 (ATPase phospholipid transporting 8A1)
- C2CD5 (C2 calcium dependent domain containing 5)
- CAMK2N1 (calcium/calmodulin dependent protein kinase II inhibitor 1)
- CD55 (CD55 molecule (Cromer blood group))
- CDH11 (cadherin 11)
- CDK19 (cyclin dependent kinase 19)
- CDKN1A (cyclin dependent kinase inhibitor 1A)
- COL1A1 (collagen type I alpha 1 chain)
- COL5A2 (collagen type V alpha 2 chain)
- CRISP3 (cysteine rich secretory protein 3)
- CYP4B1 (cytochrome P450 family 4 subfamily B member 1)
- CYTH1 (cytohesin 1)
- DDB2 (damage specific DNA binding protein 2)
- DKK1 (dickkopf Wnt signaling pathway inhibitor 1)
- DYRK3 (dual specificity tyrosine phosphorylation regulated kinase 3)
- FBLN1 (fibulin 1)
- FOXJ3 (forkhead box J3)
- GALC (galactosylceramidase)
- GDF15 (growth differentiation factor 15)
- GNA11 (G protein subunit alpha 11)
- GNLY (granulysin)
- HOXA10 (homeobox A10)
- INHBA (inhibin subunit beta A)
- KRT19 (keratin 19)
- LITAF (lipopolysaccharide induced TNF factor)
- LMCD1 (LIM and cysteine rich domains 1)
- LXN (latexin)
- MKNK2 (MAPK interacting serine/threonine kinase 2)
- MTSS1 (MTSS I-BAR domain containing 1)
- OLFML2A (olfactomedin like 2A)
- PDGFD (platelet derived growth factor D)
- PIGB (phosphatidylinositol glycan anchor biosynthesis class B)
- PLAC8 (placenta associated 8)
- PLCL1 (phospholipase C like 1 (inactive))
- POSTN (periostin)
- PPIC (peptidylprolyl isomerase C)
- QARS
- RAP1GAP2 (RAP1 GTPase activating protein 2)
- RASA1 (RAS p21 protein activator 1)
- RTN2 (reticulon 2)
- RUBCNL (rubicon like autophagy enhancer)
- SCG5 (secretogranin V)
- SEZ6L2 (seizure related 6 homolog like 2)
- SFRP4 (secreted frizzled related protein 4)
- SOCS2 (suppressor of cytokine signaling 2)
- STON1 (stonin 1)
- SULF1 (sulfatase 1)
- SYNE2 (spectrin repeat containing nuclear envelope protein 2)
- TRD (T cell receptor delta locus)
- TRDV3 (T cell receptor delta variable 3)
- TRIM22 (tripartite motif containing 22)
- WDR13 (WD repeat domain 13)
- WDTC1 (WD and tetratricopeptide repeats 1)
- XIST (X inactive specific transcript)

Down-regulated or lower (89):
- PLA2G2A (phospholipase A2 group IIA)
- DDX3Y (DEAD-box helicase 3 Y-linked)
- PLTP (phospholipid transfer protein)
- NME1 (NME/NM23 nucleoside diphosphate kinase 1)
- SST (somatostatin)
- SC5D (sterol-C5-desaturase)
- GPX3 (glutathione peroxidase 3)
- CXCL8 (C-X-C motif chemokine ligand 8)
- ITM2A (integral membrane protein 2A)
- EGLN3 (egl-9 family hypoxia inducible factor 3)
- RHOB (ras homolog family member B)
- PGAM1 (phosphoglycerate mutase 1)
- CYP3A5 (cytochrome P450 family 3 subfamily A member 5)
- TMEM47 (transmembrane protein 47)
- POLR2L (RNA polymerase II, I and III subunit L)
- KLK6 (kallikrein related peptidase 6)
- TMEM100 (transmembrane protein 100)
- CHORDC1 (cysteine and histidine rich domain containing 1)
- HSPA6 (heat shock protein family A (Hsp70) member 6)
- CCND2 (cyclin D2)
- CTSZ (cathepsin Z)
- ZIC1 (Zic family zinc finger 1)
- ALOX5 (arachidonate 5-lipoxygenase)
- HMOX1 (heme oxygenase 1)
- PDHX (pyruvate dehydrogenase complex component X)
- MSMO1 (methylsterol monooxygenase 1)
- KDM5D (lysine demethylase 5D)
- CCDC86 (coiled-coil domain containing 86)
- IGFBP4 (insulin like growth factor binding protein 4)
- UCHL1 (ubiquitin C-terminal hydrolase L1)
- CD47 (CD47 molecule)
- EIF1AY (eukaryotic translation initiation factor 1A Y-linked)
- HSD17B12 (hydroxysteroid 17-beta dehydrogenase 12)
- PGK1 (phosphoglycerate kinase 1)
- SKP1 (S-phase kinase associated protein 1)
- SCML1 (Scm polycomb group protein like 1)
- COL6A2 (collagen type VI alpha 2 chain)
- SCD (stearoyl-CoA desaturase)
- LTF (lactotransferrin)
- BNIP3 (BCL2 interacting protein 3)
- EPHA3 (EPH receptor A3)
- RALA (RAS like proto-oncogene A)
- CA9 (carbonic anhydrase 9)
- ZW10 (zw10 kinetochore protein)
- ME1 (malic enzyme 1)
- IGFBP3 (insulin like growth factor binding protein 3)
- HAPLN1 (hyaluronan and proteoglycan link protein 1)
- KLK10 (kallikrein related peptidase 10)
- AUTS2 (activator of transcription and developmental regulator AUTS2)
- MAPKAPK5 (MAPK activated protein kinase 5)
- RAMP1 (receptor activity modifying protein 1)
- ESR1 (estrogen receptor 1)
- P4HA1 (prolyl 4-hydroxylase subunit alpha 1)
- AK4 (adenylate kinase 4)
- IGFBP2 (insulin like growth factor binding protein 2)
- TWF1 (twinfilin actin binding protein 1)
- BCHE (butyrylcholinesterase)
- LMO4 (LIM domain only 4)
- PLPP3 (phospholipid phosphatase 3)
- FASTKD3 (FASTK mitochondrial RNA regulator 3)
- TIMM8B (translocase of inner mitochondrial membrane 8 homolog B)
- REG3A (regenerating family member 3 alpha)
- TSPAN13 (tetraspanin 13)
- RPS4Y1 (ribosomal protein S4 Y-linked 1)
- CYTL1 (cytokine like 1)
- GUK1 (guanylate kinase 1)
- PKM (pyruvate kinase M1/2)
- VSIG4 (V-set and immunoglobulin domain containing 4)
- NRN1 (neuritin 1)
- PGM1 (phosphoglucomutase 1)
- MRPL12 (mitochondrial ribosomal protein L12)
- INSIG1 (insulin induced gene 1)
- HILPDA (hypoxia inducible lipid droplet associated)
- GPI (glucose-6-phosphate isomerase)
- GLDC (glycine decarboxylase)
- FAM162A (family with sequence similarity 162 member A)
- SCRG1 (stimulator of chondrogenesis 1)
- KLK11 (kallikrein related peptidase 11)
- COX11 (cytochrome c oxidase copper chaperone COX11)
- ENO1 (enolase 1)
- MUC16 (mucin 16, cell surface associated)
- RDH11 (retinol dehydrogenase 11)
- C7 (complement C7)
- TARS1 (threonyl-tRNA synthetase 1)
- PFKP (phosphofructokinase, platelet)
- JMJD6 (jumonji domain containing 6, arginine demethylase and lysine hydroxylase)
- PRSS2 (serine protease 2)
- ATP2B4 (ATPase plasma membrane Ca2+ transporting 4)
- HGF (hepatocyte growth factor)
